Organism: Homo sapiens
Source: Harmonizome dataset Tahoe Therapeutics Tahoe 100M Perturbation Atlas
Set type: drug perturbation
Association: gene-drug perturbation associations by differential expression of gene following drug perturbation
Measurement: gene expression by RNA-seq

Increased expression (100):
THSD4, HSP90B1, CD55, GMDS, PDE4D, LGR5, LDHA, FAT1, HNRNPA2B1, ANXA2, PTPRK, LMO7, MSI2, CANX, KRT18, PGK1, HSPA5, PPP3CA, HSP90AA1, SLCO1B3-SLCO1B7, P3H2, RAD51B, EZR, DSPP, CUX1,
PKM, SERINC5, IMMP2L, DENND1A, NPM1, TAS2R14, CTBP2, BACE2, IL1RAPL1, HDLBP, PIK3AP1, MYOF, AGR2, KLF5, SLCO1B3, FHIT, MT2A, MAML2, PRELID2, NAB1, PTPRR, ENO1, AGAP1, GFPT1, AOPEP,
ZC3HAV1, SERPINE2, GNPDA1, CEMIP, WARS1, EXOC4, F3, PARP14, CALR, EGFR, WWOX, PDIA3, DDX5, ERO1A, SLTM, INTS6, SEC24D, MPRIP, MTAP, MLEC, RNF213, PRKDC, SND1, PYGB, RABGAP1L,
TTC3, STAT1, LPP, RPS18, NPSR1, CEACAM5, ASPH, MYO5B, DSG2, DIAPH2, FNDC3B, LARP1B, HSPA8, PTPRB, GOLGB1, NRXN3, HNRNPA3, HNRNPU, ATP2A2, GCNT3, DCBLD2, SEC31A, DDX60, SPON1, IGF1R

Decreased expression (100):
- RPS27A (ribosomal protein S27a)
- UBC (ubiquitin C)
- GAPDH (glyceraldehyde-3-phosphate dehydrogenase)
- GPRC5A (G protein-coupled receptor class C group 5 member A)
- RPLP1 (ribosomal protein lateral stalk subunit P1)
- AREG (amphiregulin)
- RPS21 (ribosomal protein S21)
- SLC7A11 (solute carrier family 7 member 11)
- RPLP2 (ribosomal protein lateral stalk subunit P2)
- EIF1 (eukaryotic translation initiation factor 1)
- TMSB10 (thymosin beta 10)
- ITGA2 (integrin subunit alpha 2)
- RPS13 (ribosomal protein S13)
- EEF2 (eukaryotic translation elongation factor 2)
- RPS6 (ribosomal protein S6)
- RPS23 (ribosomal protein S23)
- RPL23 (ribosomal protein L23)
- TXNRD1 (thioredoxin reductase 1)
- RPL34 (ribosomal protein L34)
- RBM25 (RNA binding motif protein 25)
- CTNND1 (catenin delta 1)
- GOLGA4 (golgin A4)
- RPL28 (ribosomal protein L28)
- RPL8 (ribosomal protein L8)
- ELF3 (E74 like ETS transcription factor 3)
- ASNS (asparagine synthetase (glutamine-hydrolyzing))
- RPS8 (ribosomal protein S8)
- PRRC2C (proline rich coiled-coil 2C)
- ANKRD12 (ankyrin repeat domain 12)
- PNISR (PNN interacting serine and arginine rich protein)
- TOP2A (DNA topoisomerase II alpha)
- PPP1CC (protein phosphatase 1 catalytic subunit gamma)
- ARL6IP1 (ARL6 interacting reticulophagy regulator 1)
- CLDN4 (claudin 4)
- CCNI (cyclin I)
- DSCAM (DS cell adhesion molecule)
- EREG (epiregulin)
- MKI67 (marker of proliferation Ki-67)
- CXADR (CXADR cell adhesion molecule)
- ACTG1 (actin gamma 1)
- HSP90AB1 (heat shock protein 90 alpha family class B member 1)
- TAF1D (TATA-box binding protein associated factor, RNA polymerase I subunit D)
- RPL17-C18orf32 (RPL17-C18orf32 readthrough)
- RAD21 (RAD21 cohesin complex component)
- ERBIN (erbb2 interacting protein)
- PIAS1 (protein inhibitor of activated STAT 1)
- OGA (O-GlcNAcase)
- RPL5 (ribosomal protein L5)
- XPC (XPC complex subunit, DNA damage recognition and repair factor)
- KTN1 (kinectin 1)
- DSG3 (desmoglein 3)
- RPL36A (ribosomal protein L36a)
- KLF6 (KLF transcription factor 6)
- HLA-B (major histocompatibility complex, class I, B)
- SLC6A20 (solute carrier family 6 member 20)
- NRDC (nardilysin convertase)
- RPS19 (ribosomal protein S19)
- RHPN2 (rhophilin Rho GTPase binding protein 2)
- NUCKS1 (nuclear casein kinase and cyclin dependent kinase substrate 1)
- YTHDC1 (YTH N6-methyladenosine RNA binding protein C1)
- GDF15 (growth differentiation factor 15)
- THOC2 (THO complex subunit 2)
- RPL30 (ribosomal protein L30)
- RPS15 (ribosomal protein S15)
- RAP1B (RAP1B, member of RAS oncogene family)
- RPS20 (ribosomal protein S20)
- RNF145 (ring finger protein 145)
- UBE2D2 (ubiquitin conjugating enzyme E2 D2)
- HMGB2 (high mobility group box 2)
- SETD5 (SET domain containing 5)
- BRWD1 (bromodomain and WD repeat domain containing 1)
- MAP3K2 (mitogen-activated protein kinase kinase kinase 2)
- RPS29 (ribosomal protein S29)
- PPP2R2A (protein phosphatase 2 regulatory subunit Balpha)
- DUSP5 (dual specificity phosphatase 5)
- UGCG (UDP-glucose ceramide glucosyltransferase)
- LRRFIP1 (LRR binding FLII interacting protein 1)
- TBCA (tubulin folding cofactor A)
- UBE2H (ubiquitin conjugating enzyme E2 H)
- PRSS3 (serine protease 3)
- MUC13 (mucin 13, cell surface associated)
- ASTN2 (astrotactin 2)
- IER3 (immediate early response 3)
- RPL9 (ribosomal protein L9)
- RB1CC1 (RB1 inducible coiled-coil 1)
- RPS11 (ribosomal protein S11)
- NAMPT (nicotinamide phosphoribosyltransferase)
- NDUFV2 (NADH:ubiquinone oxidoreductase core subunit V2)
- RPL36 (ribosomal protein L36)
- LUC7L3 (LUC7 like 3 pre-mRNA splicing factor)
- CENPF (centromere protein F)
- CCNG1 (cyclin G1)
- CHD1 (chromodomain helicase DNA binding protein 1)
- UACA (uveal autoantigen with coiled-coil domains and ankyrin repeats)
- PTMA (prothymosin alpha)
- RPS27 (ribosomal protein S27)
- VCL (vinculin)
- FHL2 (four and a half LIM domains 2)
- RTN4 (reticulon 4)
- SFPQ (splicing factor proline and glutamine rich)

Gene set: Sivelestat (sodium tetrahydrate)_LoVo
Sivelestat (sodium tetrahydrate) perturbation in LoVo cell line (Tahoe Therapeutics)
